GSE71491 0 V 1 CYCLOPHOSPHAMIDE MOUSE
Mus musculus, Enrichr library RummaGEO DrugPerturbations 2025

Study: GSE71491
Set type: genes differentially expressed after treatment with a drug or compound
Resource: https://rummageo.com/

Up-regulated or higher (1583):
Sdha, Tmem221, Slc5a11, Rassf2, Cyb5a, Sema3g, Irag2, Akna, Sh3bp1, Dennd2b, Hsdl2, Arhgef6, Rcsd1, Rnf114, Dbn1, Ncr1, Slc66a3, Atxn1, Wls, Tm6sf1, Krt80, Ggta1, Arl4d, Srgap3, Zfp703,
Phyhd1, Gmip, Hmox2, Astl, Mx1, Sumf1, Nckipsd, Myo1e, P4ha3, Sel1l3, Bace2, Ctsk, Mgmt, Sdc2, Kif3b, Pik3r3, Fam78b, Itgb2, Tbc1d2b, Nrgn, Adgrg3, Pik3r6, Ifnar1, Pik3cg, Nfatc1,
Fpr2, Il12rb2, Txnip, Klf15, Cavin1, Fam78a, Stoml1, Bscl2, Gpr31, Postn, Galnt6, Sdf4, Fam124a, Tifa, Lipa, Pygo1, Vamp5, Cotl1, Mef2c, Igfbp6, Ecscr, Pitpnm1, Bcl11b, Zyx, Snapc5,
Antxr2, Ctsb, Rap2b, Gpsm3, Fuca1, Rnf166, Cln3, Zfp518a, Cebpa, Dpt, Sulf1, Itgb3, Zbtb7c, Arhgap25, Gpr35, Adamts15, Lrrc4, Rin3, Zfp90, Zfp385a, Hrh1, Smad6, Arhgef28, Tor4a, Milr1,
Tcirg1, Fgfr1, Fuca2, Col22a1, Mgst1, Ptpn6, Il16, Cables1, Nnmt, Svil, Myo15a, Rnase4, Plcl2, Lsr, Enpp1, Arid3a, Cmtm6, Nptn, Slc11a1, Abcd2, Engase, Dse, Hspa12a, Fgd4, Ppp1r3d,
Cyb561a3, Ptpre, Plgrkt, Arrb2, Crebl2, Smim24, Slc48a1, Lcp1, Myh9, Clta, Arl4c, Mgat5, Ikbke, Igf1, Bcat2, Cited2, Kctd12, Adgra1, Selplg, Blvra, Gpr34, Adgrg2, Tmem154, Pdgfb, Fut4,
Sgms1, Gba1, Atp6v0c, Btla, Dpp4, Ptpro, Adgrd1, Ly9, Syk, Apobr, Dlc1, Il10ra, Ssbp3, Samd3, Cln5, Aagab, Ntng2, Ctss, Gpc1, Rassf5, Hacd4, Pts, Cd55, Ctsa, Nod2,
Rsrp1, Il18, Ccng1, Atp2b4, Trim16, Nfix, Osbpl11, Wdfy1, Nr1d1, Ndel1, Ogn, Als2cl, S100a4, Trh, Aplp2, Efhd1, Gla, Itpkb, Tnf, Bri3, Itm2c, Lst1, Arrdc1, Kif9, Btk, Arhgap42,
Rab11fip5, Lcmt2, Zfp36l2, Riok3, Fndc3a, Slc25a20, Unc119, Abi3bp, Ehd2, Bmf, Ptgfrn, Ldaf1, Ldlrap1, Pcdh19, Elf4, Cd84, Slc16a10, Slc2a6, Arhgef5, Sp100, Zfand3, Slc16a6, Olr1, Sash3, Il10rb,
Pamr1, Spp1, Ak8, Fbxl20, Bfsp1, Npl, Tlr2, Sptbn5, Mroh1, Gabarap, Creg1, Msrb1, Sox13, Clcf1, Adamts14, FCGR1A, Prf1, Mafb, Ms4a7, KIAA0040, Cpeb3, Ostm1, Errfi1, St6gal1, Rnasel,
Slc30a1, Fam43a, Zfyve1, Pdgfd, Gpr88, Cfp, Ssh3, Nlrx1, Smim20, Pstpip1, Tctn1, Pld4, Pi4k2a, Brip1, Aurkaip1, Rgs2, Slco5a1, Tep1, Mylk, Tmsb4x, Dnah8, Maob, Psd4, Arap1, Nyap2,
Hpgds, Mocos, Sh3tc1, Snn, Hoxb4, Cd48, Camk1d, Tmem53, Ptgr2, Hs6st1, Ifit2, Fcer1g, Mst1r, Tmem268, Vipr1, Tlr6, Nfkbiz, Limd2, Necap2, Dhrs3, Dusp4, Tsc22d1, Adgra2, Mcf2l, Dnajc14,
Sqor, Slc41a2, Arl5c, Amdhd2, H2ac25, Ptprc, Gmnn, Hfe, Crlf2, Ttc7, Cd80, Ror1, Tnfrsf1a, Cd68, Gxylt2, FTL, Smad3, Cyp4v3, Gnai2, Rin2, Rassf4, Bgn, Ppp1r1a, Pxn, Rac2, Ero1b,
Frrs1, Mctp1, Grn, Tgfbr3, Tnfrsf11a, Kank2, Cysltr1, Rasl11b, Adgre5, Plcg2, Cybb, Azin2, Fhod1, Itga7, Sh3bp2, Prxl2b, Tifab, C1qtnf1, Dab2, Csrp1, Litaf, Ppp1r3b, Zfp618, Bcl2l11, Pde3b,
Sdc3, Lama4, Socs5, Ppfia4, Arhgap4, Glmp, Slc18a1, Map2k6, Prss16, Taok3, Inpp5k, Rell1, Grb2, Fgf7, H6pd, Nectin4, Arhgap17, Adrb3, Rasa4, Sipa1l2, Csf1r, Atp6ap2, Pdpn, Cracr2a, Fgd2,
Mlph, Cerk, Stat2, Osmr, Fez2, Adgrg1, Dlg4, Tspan32, Ephx1, Tsc22d3, Wnt10a, Adap1, Runx1t1, Lrch1, Nat9, Fgfr3, Cd248, Tmem218, Diaph1, Fam117a, Upp1, Fgr, Mapda, Ppp1r18, Il1r1,
Htr2b, Nudt12, Add3, Slc29a3, Olfm1, Gid8, Mme, Bst1, Laptm4a, Naga, Zfand2a, Vgll3, Lrch4, Shisa5, Plcb2, Gpr137b, Man1a, Tnfsf8, Grk2, Aebp1, Gpr160, Nucb2, Ltbp3, Fyb1, Xdh,
Serping1, Acer3, Cd82, Rasgrp4, Abi3, Cd22, Hgf, Acp2, Zbtb32, Itpripl2, Cyb561d1, Inka2, Rnf180, Casp6, Polk, Hopx, Inhbb, Zfp36, Mgat3, Lgals8, Cebpb, Pik3ap1, Mfng, Ptp4a2, Ormdl3,
Sh3bgrl, Evi2a, Rps6ka1, Myo1f, Abcc5, Mical1, Zbtb7b, Fkbp7, Tecpr1, Heg1, Myo1b, Orai2, Snx2, Stap1, Tmem45a, Ssh1, Plxnc1, Rara, Glb1l, Ptk2b, Lasp1, Marchf1, Vcam1, Cds1, Rap1gap2,
Rtl6, Vav1, Cmklr1, Nfkbia, Tmem8b, Cdc42ep2, Cd37, Gda, Cept1, Clec4e, Anxa11, Ezh1, Tcea3, Gskip, Usp3, Glt8d2, Ttyh2, Atp8b1, Folr2, Hvcn1, Cbfa2t3, Il33, Pold4, Tnfrsf1b, Map3k14,
Nsd1, Rgs16, Enpep, St3gal1, Mylip, Gpr18, Prtn3, Havcr2, Mapkapk3, Scara5, Camk4, Arid5a, Gng7, Serpine2, Ccdc149, Slc6a7, Bhlhe40, Slc9a9, Bco2, Alox5ap, Dram2, Fblim1, Atp6v1b2, Ier5, Rarres2,
Runx2, Ctsw, Parp14, Dennd4b, Pla2g15, Anpep, Plekhm1, Zc3h12a, Cyp1b1, Tmem82, Btbd17, Galm, P3h2, Sash1, C1qa, Dglucy, Maf, Cndp2, Fxyd5, Akirin1, Tmem50a, Aoah, Rgs1, Crtc3, Il11ra1,
Fam114a1, Ccn4, Slc7a8, Lat2, Rab20, Nuak2, Dennd1c, Mief2, Pcdha6, Ecm1, Sri, Rilp, Efhd2, Ankrd55, Irx1, Ccdc170, Slco4a1, Aldh3b1, Clip2, Ccdc125, Pik3r5, Hmcn2, Epas1, Ms4a14, Tgfb1, Cacna2d1,
Lrpap1, Gas6, Esr1, Cd72, Tmem171, Pf4, Pitpnc1, Clec5a, Pon3, Plekhg1, Relb, Ski, Fam13a, Clec12a, Gsn, Rab3il1, Slc9a7, Sh3pxd2b, Adcy7, Kcnd3, Slc49a3, Stat6, Slamf9, Fbxw10, Hps3,
Gcnt2, Lamb1, Pigv, Dop1b, Pde1b, Ncf2, Itpr3, Klhl18, Sell, Cpxm1, Ganc, Bcar3, Glp1r, Rasgrp2, Cntln, Pttg1ip, Rgs10, Mrtfb, Nckap1l, Prelp, Pkib, Rab7b, Slco3a1, Aldh2, Neu2,
Slc26a1, Calhm2, Mertk, Ltb, Cdkn1a, Sema4d, Speg, Rreb1, Plek, St6galnac6, Plekha1, Gab2, Tpd52, Ppm1h, Stx16, Wdfy4, Dok3, Flrt2, App, Ccl5, Eomes, Chmp4b, Zfp385c, Ccr2, Laptm5,
Rnf11, Castor2, Pon2, Rhog, Ehd4, Timp3, Ube2h, Lox, Ptpn1, Ptges, Asap3, Dok1, Wnt10b, Dnase1l1, Notch2, Psen2, Dapp1, Dclk1, Ston2, Bfar, Atp13a2, Ggt5, Synpo, Dab2ip, Dcn,
Lrrn4cl, Slc29a1, Ghrl, Clmp, Klf2, B3gnt8, Slc13a3, Tmem144, Itm2b, Was, Pbxip1, Nhlrc1, Plk2, Gm2a, Cd86, Itga5, Nucb1, Ablim1, Cfd, Zfp467, Mtus1, Arl8a, Igsf3, Pilra, Siae,
Gch1, Tnfaip2, Mettl27, Igfbp5, Man1c1, Uba7, Ctsd, Plce1, Doc2b, Efnb2, Ptprcap, Fcho1, Gdnf, Adamtsl4, Asah2, Mlxip, Fignl2, Grem2, Lif, Lifr, Ebi3, Arap3, Coro1a, Pfkfb4, Prkcb, P2ry12,
Hectd2, Ksr1, Hivep3, Man2a1, Rnf144b, Pparg, Adora2b, Tns1, Prrg3, Abhd12, Zfp366, Nfkbid, Gbgt1, Plin2, Spon2, Fam53b, Ak1, Dapk1, Slc37a2, Myof, Crip1, Arpc2, Itga9, Wdr81, Vps18,
Cpt1a, Tpcn2, Ptprj, Ccdc71l, Wscd2, Bcl11a, Hsd17b11, Ntpcr, Alpk1, Ccn3, Tpp1, Gzma, Arhgap9, Nynrin, Amz1, Icosl, Fgf2, Trim26, Snx20, Map3k8, Lgmn, Cd300a, Card11, Rasal3, Muc5b,
Slc35d2, Eda2r, Pou2f2, Prr5l, Rab43, Crim1, Slc26a6, Cln8, Ca5b, Csgalnact1, Icam1, Col14a1, Psma1, Slc15a3, Lgals3bp, Slc38a12, Slc23a2, Hpse, Msr1, Mmp14, Scn2b, Renbp, Prrg2, Slc39a14, Fgd3,
Ly6e, Cavin2, B4galnt1, Tgfbi, Rhov, Catsperg2, Unc93b1, Cbr1, Ccn5, Dpep2, Il1rn, Hhex, Rgsl1, Txk, Nrp1, Mcl1, St3gal4, Medag, Nagk, Rrbp1, Zcchc3, Themis2, Ncoa3, Gpr146, Hexa,
Pcp4l1, Mrc1, Snx9, Runx1, Cd200r1, Niban1, Apba1, Pdzrn3, Mknk1, Nupr1, Grina, Coro1b, Cd7, Klc4, Mrtfa, Otulinl, Blnk, Rtn4rl2, Fstl1, Mthfr, Myo1g, Dagla, Lamc2, Manba, Tnfsf4,
Fam217b, Irak3, Atp1b1, Gpr183, B2m, Sned1, Pnpla7, Acsl1, Usp35, Twsg1, Isyna1, Fxyd1, Mmp9, Bcl3, Stk38, Ebf1, Fcgrt, Hmcn1, Fbln2, Tm4sf19, Coro7, Lrrk1, Osbpl9, Khk, Stx2,
Cux1, B4galt5, Tnnt2, Igf2bp1, Tmem86a, Chst15, F13a1, Paox, Limch1, Dusp3, Lamp2, Gsdmd, Sack1f, Acvrl1, Naalad2, Plxnd1, Clec7a, Parvg, Ly96, Cybc1, Synpr, Evi2b, Nhlrc3, Ngfr, Apoc2,
Procr, Rinl, Blvrb, Micall2, Tor1aip2, Rap1b, Ptgir, Bicdl1, Card10, Pld2, Cd36, Mgrn1, Tent5a, Rgl2, Plau, Kalrn, Rilpl2, Rhbdf2, Sik1, Fermt3, Anxa5, Tmem140, Ece1, Osgin1, Snap23,
Serpinf1, Cd1d1, Glipr1, C1qb, Atxn7l1, Ahr, Fn1, Rgs14, Blcap, Arhgap30, Adgrg5, Cblb, Chmp1b, Pou3f1, Aff1, Pdlim2, Acsf2, Mgat1, Serinc3, Mob3b, Atp2a3, Prr13, Nbeal2, Tsku, Lxn,
Ndnf, Tmco4, Dmkn, Znrf1, Tm4sf1, Armc7, Ca3, Lrrc25, Prkd2, Ehbp1l1, Zfp217, Tlr5, Atp6v0d2, Map10, Tgfbr2, Nectin1, Sh3bp5, Rab32, Il6st, Alcam, Rnd3, Jak3, Abca9, Cd33, Cxcl16,
Irf5, Sh2b2, Pglyrp1, Gng2, Jaml, Nfe2l2, Mansc1, Exoc3l4, Lipe, Thrb, Cyth1, Kazn, Iqcf5, Camta2, Plekho2, Fam174a, Ctsg, Bcl6, Timp2, Panx1, Ly86, Gpx1, Lbp, Clcn7, Pecam1,
Spi1, Aif1, Peds1, Chd5, Scara3, Capn1, Ap5b1, Stab1, Mcoln3, Ctsl, Thy1, Cpne2, Hcls1, Arrdc4, Mmrn2, Rps6ka2, Gstt1, Cmip, H1f2, Cfb, Shtn1, Strip2, Zfpm1, Tgfbr1, Coxfa4l2,
Tbx15, Cyth4, Naaa, Papss2, Tnfrsf21, Kcnd1, Lmo2, Hbp1, Muc2, Anxa1, Il13ra1, Mrgpre, Niban2, B3galnt1, Inpp5d, Aldh1b1, Pik3r1, Mcfd2, Pea15a, Oaf, Tyk2, Fgf11, Mfsd1, Dnm2, Rab29,
Lyn, Metrnl, Gns, Chrd, Chd3, Stom, Klf6, Camkk2, Plekhm2, Cdc42ep3, Dkk3, Nwd1, Synj1, Rftn1, Elmo2, Gpr65, Abca1, Fth1, Adam8, Chp2, Prkch, Dtnbp1, Cxcr4, Tnfaip8l2, Mcoln2,
Ifi30, Layn, Tmem219, Prkca, Scamp2, Ccdc9b, Npy, Commd3, Cemip2, Tpm3, Igf2r, Hexb, Ttyh3, Fmn1, Pcdh7, Adcy4, Ntn4, Rgl1, Sgpl1, Nt5e, Ticam2, Slc38a9, Zfp879, Ifitm10, Hipk3,
Apoe, Ace, Pde11a, Psap, Mdfic, Spg21, Nek6, Frmd4b, Dock11, Mmd, Adamts5, Kcnk6, Trex1, Glipr2, Arhgap22, Nlrc3, Rasgrf2, Ucp2, Cd200, Nr2f2, Pcdh1, Fam20c, Irak2, Pla2g4a, Ptpn18,
Zc3h6, Acp5, Notch4, Foxo1, Ypel5, Ninj1, Sema4b, Gypc, Susd6, Arsk, Abcc3, Ctsh, C1qc, Cd300lb, Dnase2a, Akap6, Afap1, Htra4, Astn2, Cmtm7, Cd83, Septin8, Nfatc2, Mitf, Lynx1,
Myo1d, Adgrb1, Vasn, Zbtb7a, Pls3, Rab39a, Stx7, Crabp2, Rxra, Tfe3, Spib, Ctso, Sh3bgrl3, Sesn1, Numb, Pkn1, Icam2, Susd3, Parm1, Tmem37, Nlrp1a, Rhob, Nfkb1, Ms4a4a, Lfng,
Prss23, Hsd11b1, Trp53inp2, Slc36a2, Setbp1, Cast, Rufy3, Fyco1, Stx4a, Tk2, Tmem127, Rnf150, Ndrg1, Pmaip1, Phf21b, Dusp5, Mppe1, Gja1, Lrp1, Rnpep, Pde1a, Luzp1, Mpp1, Gzmb, Klhl6, Rhou,
Morc3, Vsir, P2ry6, Il1a, Arhgap27, Napsa, Ifngr2, Cryab, Tbc1d30, Ptpn7, Cx3cl1, Lrig1, Reep5, Rgs3, Tmem167b, Cyp7b1, Ncf1, Tusc1, Hck, Emx2, Trak1, Rapsn, Rai2, Sod3, Acox3,
Adgre1, Zc3h12d, Il2rb, Ccr1, Grk3, Pla1a, Traf3ip3, Il4ra, Dusp1, Cadm3, Sec14l1, Gpr157, Scimp, Tmem50b, Bid, Tent5c, Tspan17, Efemp1, Pakap, Card9, Igdcc4, Musk, Ifnar2, Endod1, Tmem51,
A4galt, Rnf149, Dpep1, Tmem106a, Slc8b1, Fli1, Lactb, Tyrobp, Cd53, Tasl, Tmem176b, ZNF362, Il1rl2, P2ry13, Slc43a2, Trp53inp1, Arl11, Anxa3, Gpc2, Slc31a2, Tor1aip1, Calhm6, Arhgdib, Tbc1d13, Itgax,
Art3, Ppt1, Lama5, Dock8, Fndc3b, Birc2, Npc2, Tes, Atf3, Dram1, Dock2, Hyal1, Sgsh, Vamp8, Atp8b4, Lcp2, Disp2, Rhoh, Pip4k2a, Xcr1, Lrp5, Ccdc186, Dnai2, Trerf1, Tlr8,
Eepd1, Ampd3, Bin2, Ctsz, Bhlhe41, Tmem176a, Irf2bpl, Smim30, Slc43a3, Ccl2, Sipa1, Kirrel1, P2ry14, Crybg1, Actn1, Runx3, Lgi4, Csf1, Agtrap, Tnfsf13, Capzb, Arpc3, Trappc14, Atp1a3, Nr1h3,
Gadd45b, Nrros, Vegfc, Hes1, Gfra2, Klf9, Cd180, Slc8a1, Tmem119, Apobec1, Tlr7, Rtf2, Ncoa4, Cib2, Ikzf1, Scn1b, Selenop, Stat5a, Gcnt1, Tnfrsf9, Efcab8, Srgap2, Cacna1d, Galc, Map7d1,
Gngt2, Kcnn3, Hdgfl3, Sfrp1, Cpeb1, Vps9d1, Pltp, Rab3d, Thbs4, RNASET2, Furin, Myo18a, Cald1, Entpd1, P2rx4, Plac8, Snap29, Fbn1, Ccdc88b, Zhx2, Stxbp2, Folh1, Hlx, Sema4a, Hexim1,
Zfp36l1, Endou, Cmtm3, Sdcbp, Elmo1, Axin2, Slc44a2, Angpt4, Tbc1d8, Tfec, B4galt1, Casp8, Fes, Sbsn, Cd300lf, Znfx1, Il6ra, Psd2, Scarf1, Mocs1, Elk3, Pik3cd, C3ar1, S100a11, Zcchc24,
Fgf1, B4galt7, Def6, Slc52a3, Man2b2, Ostf1, Fchsd1, Cops3, Jag1, Igsf6, Csf3r, Nfam1, Msrb3, Fmnl1, Pla2g7, Arhgap29, Plxdc2, Wwtr1, Slc35f6, Pde8a, Ptgis, Tle3, Kcnb1, Ptger4, Mmp19,
Zdhhc18, Sh2d3c, Carns1, Cyp26b1, Tlr9, Abcg1, Arnt2, Pld3, Lpl, Rnase6, Cdk2ap2, Man2b1, Ccrl2, Lpar1, Ddx4, Matn1, Uap1l1, Tlr1, Scp2, Tagap, Cd4, Hdac7, Tbxas1, Coq10b, Arhgef3,
Cbr3, Tfpi2, Lhx8, Lonrf3, N4bp2l1, Galns, Pitpna, Fas, Cyp19a1, Wdr91, Gpx3, Cygb, Rasgef1b, Trem2, Leprot, Plxna1, Filip1l, Ptafr, Aoc3, Adap2, Ripk3, Eeig1, Tacc1, Atp11a, Ptger2,
Csf2rb, Egfr, Cxcl12, Vav2, Tmem229b, Bdkrb2, Klf4, Nceh1, Jak1, Ncf4, Slc25a45, Ctsc, Scarb2, Nrp2, Treml2, Tmem163, Tnfsf12, Hs6st2, Pcsk5, Thbs1, St3gal2, Nmnat3, Coro2b, Antxr1, Mical2,
Slc41a3, Tcn2, Pcyox1, Zbtb4, Neurl3, Parp8, Tns4, Dmd, Wfs1, Acsbg1, Lyl1, Prkcd, Cd302, Lamp1, Pik3ip1, Cyba, Lsp1, Stard8, Crot, Tnip1, Arhgap45, Lrrn1, Gnpda1, Iqsec1, Sirpa,
Mfge8, Orai3, Plekhn1, Adgrf5, Mr1, Cyp27a1, Cgnl1, Ca2, Tnfrsf13b, Tbkbp1, Smpdl3a, Hsd3b7, Id2, Trafd1, Batf, Tec, Sla, Mapkapk2, Synpo2, Calhm5, Slc2a9, Ltc4s, Dpp7, Marchf2, Pdlim4,
Peak1, Cflar, Usp2, Kctd21, Abr, Naglu, Akap13, Nr1d2, Pmp22, Tango2, Lpxn, Itgam, Myd88, Cfh, Rbms3, Plekhm3, Pdgfc, Nlrc4, Daglb, Ndst2, Plekhb2, Lpin1, St6galnac4, Sgk3, Stard5,
Sptlc2, Scpep1, Il17ra

Down-regulated or lower (1177):
Nopchap1, Snu13, Fndc4, Pdxp, Heatr3, Dhcr7, Wdr76, Eif3m, Nrm, Cstf2, Atp6v0e2, Dhx15, Atad5, Prpf8, Birc5, Nifk, KIAA0408, Ndufaf4, Pafah1b3, Dmwd, Orc2, Mcm4, Septin7, Cenps, Ash2l,
Rps18, Ssx2ip, Ilf2, Sf3a1, Ky, Lmnb2, Rbbp4, Trim28, Prkaca, Moxd1, Polr1d, Thap2, Pa2g4, Larp1, Map4k5, Ewsr1, Tpx2, Snrpd3, Itpr2, Cep68, Rlbp1, Psat1, Cpsf1, Prmt7, Ints2,
Nat10, Rpl22, Tube1, Ikzf5, Ipo8, Helq, Polr1c, Psmd11, Zbtb12, Tuba1b, Ncaph2, Usp34, Mtss2, Fkbp1a, Got2, Nav3, Eef1d, Snrnp200, Cdk2, Chaf1a, Nhsl1, Rtel1, Rcor2, Pknox1, Aasdhppt,
Zfp740, Cnot6, Bub1, Trip13, Cenpm, Hipk2, Cpox, Cplane1, Nup205, Lrrtm2, Ints13, Wasf1, Lancl2, Slc25a17, Rpl13a, Prmt1, Drosha, Mvd, Rps2, Pdha1, Tfap4, Samd1, Slc52a2, Pole, Fkbp4,
Pbdc1, Rrp1b, Raver1, Pank3, Acvr2b, Eny2, Tars3, Cct7, Rab6a, G3bp1, Polr1a, Nckap1, Sae1, Naa10, Fads2, Rps3a1, Rars1, Kpna2, Selenoh, Ppp1r14b, Pwp1, Zfp41, Rif1, Rap1gap, Nalcn,
Npm3, Acly, Eif3l, Rps5, Anks1b, Dll3, Bahcc1, Ubr5, Ppa1, Cspg5, Tmem41b, Nasp, Selenoi, Sema3d, Col11a1, Pgrmc2, Aurkb, Ipo5, Armcx2, Rpl29, Phlda1, Trub2, Ftsj3, Aarsd1, Apoo,
Slc5a8, Nup210, Eef1a1, Gabbr1, Cnbp, Set, Gprasp3, Fasn, Med30, ZNF7, Traf4, Lrp6, Rpl10, Nolc1, Clspn, Arl2, Aatf, Arhgap33, Nsdhl, Clcn3, Focad, Srsf1, Ppp1cb, Klhdc2, Akap9,
Arpc1a, Pmpca, Glod4, Eprs1, Cct3, Eif4b, Akap12, Lrrc40, Topbp1, Pcmt1, Atf1, Pals2, Lyar, Pou3f2, Cldn11, Nop10, Ubfd1, Eef2, Rps28, Snrpd1, Mcm8, Zfp706, Cenpv, Akap1, Eif4g2,
Nrf1, Ppat, Hcfc1, Ppp2r1b, Acaca, Kif15, Ugdh, Ppfibp1, Zfp609, Rad51c, Slc25a3, Myrf, Ammecr1, Dap3, Scfd2, Gtf3c2, Xrcc6, Syt14, Orc6, Jmjd6, Ythdc2, Sfpq, Nme6, Pmvk, Reps2,
Dek, Jpt2, Wnk4, Cnp, Mnd1, Dut, Chd7, Kif14, Gtpbp4, Cry1, Tgfa, Pak1, Eif3h, Melk, Rpl41, Dsn1, Tamm41, Ing3, Ube3c, Sacs, Tulp4, Ccar1, Zmym3, Hnrnpa1, Ssrp1,
Elovl4, Mecp2, Rtcb, Prpf31, Brcc3, Sncaip, Rpf2, Ncor1, Epb41, Mthfd1, Arl2bp, Stt3a, Shmt2, Nt5c3b, Prmt5, Bpnt1, Rpl27a, Prdm4, Katnal1, Sec16b, Prpf3, E2f7, Bricd5, Cdc40, Kdm2b,
Dctpp1, Cdca8, Mettl3, Slc6a15, Lig1, Fchsd2, Birc6, Pcyt2, Noct, Ppp1r8, Guf1, Sf3b3, Jmjd1c, Krabd3, Tardbp, Tmem97, Pdss1, Scrib, Spats2, Mrps5, Bmi1, Insig1, Tubb4a, Eml5, Abcb7,
Eif3a, Plekha7, Wwc1, Eif2b1, Sema4g, Bpgm, Eif4e, Ppp6r2, Srpk3, Stard4, Serinc5, Tfdp1, Depdc1b, Pbx3, Hdac6, Ahi1, Tex30, Manf, Nup133, Rad51ap1, Gnao1, Sox2, Ube2s, Pcbp4, Zc3h7b,
Immt, Polr3b, Sapcd2, Ptma, Cct8, Ctdspl, Apex2, Pnpt1, Gart, Lrp8, Nop58, C1qbp, Atl2, Gatm, Slitrk5, Erh, Epn2, Foxm1, Itga4, Espl1, Acat1, Rad51, Gpr155, Elp4, Pcdh15,
Eif4a3, Dock9, Mrps22, Usp24, Agpat5, Ppia, Ncapd2, Klf5, Snrpg, Wdr77, Eef1e1, Polr2b, Alyref, Tmem63b, Slc25a15, Gspt1, Prmt3, Smu1, Kif24, Synrg, Prps1, Cdc7, Septin11, Eif2s1, Suclg2,
Ankle1, Hif1an, Seh1l, Hmmr, Cmtm4, Hspa4, Cnot2, Alkbh8, Trib2, Spire1, Sytl2, Tada3, Zwint, Tango6, Wdhd1, Nucleolin, Strap, Pold1, Fundc2, Gale, Cenpn, Pole2, Ahcy, Zdhhc2, Mettl25,
Fktn, Fdft1, Tyms, Ankrd52, Kntc1, Kdm5c, Psmc1, Ppm1g, Nek2, Polr2l, Puf60, Atp5mc2, Glt1d1, Cks1b, Vdac1, Timm9, Ticrr, Spin4, Rps4x, Zfp385b, Sart3, Pnma5, Rbbp7, Ing5, Pold2,
Ptpn14, Brix1, Utp18, Plk1, Kif22, Snrpf, Tubb4b, Slbp, Pfkl, Ppih, Emg1, Slc35b2, Prim2, Msmo1, Fip1l1, Mrpl47, Xtbd1, Tnpo3, Crebzf, Ncaph, Taf5, Rps15a, Cdca7, Zmynd19, Gjc3,
Pcgf6, Bcan, Hsp90ab1, Dis3, Ipo4, Vps13b, Rabggtb, Col9a1, Pard3, Asb11, Amph, Nipsnap1, Lbr, Rack1, Apex1, Fbxo7, Sh3bp4, Eef1g, Anapc1, Ddx25, Xrcc5, Tomm20, Opcml, Dnajc21, Dtymk,
Nadk2, Pmepa1, Orc1, Tdg, Rps15, Bccip, Ddx39a, Tipin, Rpa2, Polr1b, H1f10, Itgb3bp, Letmd1, Lss, Patj, Rrs1, Bicd1, Cfap300, Sarnp, Bend4, H1f0, Wdr5, Ipo11, Nedd4, Cryl1, Blmh,
Wdr43, Mphosph9, Nudt5, Tomm22, Cenph, Josd1, Acsl3, Mtdh, Xkr6, Aaas, Cdc20, Fgfrl1, Nop16, Cops6, Rrm1, Hsp90aa1, Ccna2, Fam135a, Pcyox1l, Polr2m, Chchd4, Ruvbl2, Hnrnpa2b1, Gpatch4, Pdzrn4,
Lsm2, Rab39b, Pot1a, Usp6nl, Mag, Rlig1, Phf20, Cmss1, Cstf3, Rpl18a, Hmgcs1, Slc2a1, Nhp2, Khsrp, Taf2, Hmgcr, Magohb, Bex4, Cadm4, Uchl1, Alms1, Smad9, Tsr2, Pop1, Klc3,
Huwe1, Casc3, Cdk16, Map9, Noazfp, Ywhae, Hnrnpl, Nup50, Mfsd2a, Rdh11, Rpl7, Cep126, Chst3, Rps26, Hnrnpk, Dkc1, Cdc6, Strbp, Cdc23, Cyp51, Psph, Tssc4, Rpl8, Nmt2, Snd1,
Kif21a, Ado, Ung, Parp1, Cntn1, Pfdn4, Gstcd, Dst, Ufl1, Bms1, Nsun2, Igf2bp3, Slc38a1, Etf1, Cdt1, Naca, Metrn, Chek1, Stoml2, Hnrnph1, Rpl38, Vcp, Rpl3, Syt11, Tnpo2,
Bcat1, Smc1a, Srsf7, Suv39h1, Tecr, Bcas1, Fubp1, Slain2, Cdc14a, Hmgn5, Pllp, Rps27a, Tcf12, Eif4a1, Lsm4, Rragb, Syncrip, Tcp1, Actr8, Psma3, Rps6, Bcas2, Slc7a1, Mrpl50, Ccnd3,
Timcc, Mphosph10, Apbb1, Nol7, Cdk1, Ppp2r1a, Bptf, Sec24c, Rps3, Sfmbt2, Myo5b, Fam13c, Ints7, Orc5, Senp1, Larp7, Ranbp1, Fry, Hyou1, Pimreg, Rev3l, Mpst, Sfxn1, Tkt, Hint1,
Mak16, Smarce1, Cops4, Cenpw, Cxadr, Shmt1, Caprin1, Olig2, Mmgt1, Actr3b, Pcmtd2, Mtap, H2ax, Ltv1, Rrp15, Map7, Qsox2, Gphn, Eif3e, Sltm, Chlsn, Aatk, Chtf18, Racgap1, Pclaf,
Timm17b, Hccs, Aimp1, B4galnt4, Twnk, Cep44, Pcnt, Pfas, Rfc1, Slc19a1, Foxk2, Dpf1, Wbp11, Vars1, Ndufa5, Rpl6, Rps24, Tet1, Srsf2, Dazap1, Snrpa1, Srsf4, Tdp1, Ppp1r16b, Jade1, Dbf4,
Utp4, Ccp110, Spred2, Fam171b, Nol11, Alg9, Ddx18, Gabpa, Cct6a, Smarcd1, Dnajc9, Papss1, Brca2, Cav2, Dgkq, Nsun5, Stard7, Ago1, Mapk8ip1, Cnot1, Rasal2, Bzw1, Snrpe, Taf1, Qng1,
Ppid, Pdap1, Pum3, Alg6, Pus7, Rnaseh2b, Mre11a, Slc25a13, Phb1, Myc, Idi1, U2af2, Sox6, Plp1, Trmt11, Plaa, Pip4p2, Rps6ka6, Zfp827, Gpr17, Col11a2, Aak1, Mms22l, Dhrs13, Utp6,
Pwwp2a, Ifrd1, Tspan6, Fscn1, Psmc3ip, Cmas, Kank1, Hnrnpc, Kpnb1, Ptk2, Gmps, Pfn2, Mphosph6, U2af1, Stmn1, Nsmce2, Hjurp, Rcc2, Lsm8, Hnrnpm, Cep83, Skp2, Nop56, Spc24, Foxred2,
Dhx9, Dock3, Utp20, Rnf144a, Ezh2, Cers1, Rnf183, Dyrk3, H2az1, Rffl, Cbx2, Pknox2, Gnptab, EIF2S3, Nol4l, Ybx1, Pwp2, Larp4, Mdh1, Rab28, Aldh1l2, Uhrf1, Nup160, Eif3g, Fam216a,
Cct2, Exosc3, Msh6, Rpl10a, Ybx3, Klhl13, Msh2, Hnrnpab, Cand1, Nap1l1, Nup88, Wdr12, Tspan7, Pdhb, Pmpcb, Myef2, Hdac2, Dnmt1, Ckap2, Usp15, Lsm6, Nbea, Noa1, Anp32b, Plekha8,
Sema6a, Usp1, Msl3, Gemin5, L2hgdh, Rps13, Ercc6l, Ss18, Pms1, Mtbp, Recql4, Ppif, Elac2, Nudcd1, Atp5mk, Rsl1d1, Pcdh10, Tyro3, Ipo7, Pola1, Hook1, Ddx1, Agbl5, Heatr5a, Slc38a2,
Ilf3, Mad2l1, Mmp16, Naf1, Mcm3, Bzw2, Hspd1, Cops3, Usp22, Pabpc4, Cct5, Slc38a6, Uba2, Nop14, Ptcd3, Cbx5, Pkmyt1, Ddx23, ZNF251, Dnajc2, Bex2, Sdad1, Klhl2, Orc3, Cct4,
Rfc4, Asns, Zc3h14, Nudt21, Rpl30, Mdc1, Hsph1, Fbl, Mcm5, Cdk4, KIAA0586, Morf4l2, Vbp1, Otud7b, Gtf2i, Mtcl3, Cse1l, Il1rapl1, Srebf2, Hmgb3, Slc5a1, Fancd2, Pcbp2, Hmgxb4, Zbed4,
Cfap20, Ubqln2, Fancm, Pick1, Rpa3, Dhfr, Hace1, Txnl1, Rpl9, Usp54, Ldlr, Uspl1, Nup107, Metap2, Midn, Atad2, Cdh10, Tsfm, Pgk1, Pcdh17, Timeless, Grsf1, Tada2a, Plppr5, Mdga2,
Hirip3, Dcps, Rps17, Lsm7, Tafa4, Zfp326, Arid2, Snx25, Abce1, Smoc1, Mcm2, Ddx10, Polr3k, Otud6b, Marchf9, Farsb, Sc5d, Cbs, Fanci, Scrg1, POM121C, Ddx59, Xpot, Mybbp1a, C1ql1,
Tsr1, Prkaa1, Mcrs1, Eif1ax, Dcaf1, MORC2, Hspe1, Hsd17b7, Ccne2, Urb2, Sox8, Troap, Mdn1, Ddx11, Ltn1, Xpo4, Haus4, Suv39h2, Nup85, Rpusd2, Mettl4, Mki67, Rps21, Psmd12, Wdr36,
Asrgl1, Msh3, Pkp2, Lrr1, Alg10, Gpat2, Ubqln4, Rad21, Mrpl15, Ska1, Atp5f1b, Rpl7a, Gnl3, Zfr, Tmpo, Faxc, Rhobtb3, Usp7, Tlcd5, Rbm17, Ica1, Stip1, Ccnb1, Atp5f1a, Gcat,
Rad1, Gnpat, Wnt4, Prim1, Zfp422, Ube2c, Las1l, Dctd, Pmf1, Hnrnpu, Cebpz, Rbm15b, Ywhaq, C2cd5, Mb21d2, Tex10, Sqle, Atf4, Mbtps2, Rps16, Grik3, Phgdh, Eif4h, Fkbp3, Ralgps1,
Sumo2, Arfgef3, Elovl6, Mat2a, Rpap3, Yars1, Cs, Serbp1, Sinhcaf, Ctcf, Prpsap2, Mpped2, Prdx3, Slc25a23, Zfp488, Fam185a, Kiz, Pan2, Fbxo5, Scamp5, Heatr1, Nup43, Fignl1, Depdc7, Rab3gap1,
Mif, Uchl3, Tbc1d15, Mcm10, Polq, Polr2f, Col9a3, Slc22a17, Camsap2, Lig3, Clns1a, Atic, Prkcq, Cdv3, Cdh18, Isy1, Impdh2, Rdx, Lmnb1, N4bp2, Zmpste24, Bcdin3d, Tspan4, Ppp2r2b, Srsf3,
Rbm14, Mta1, Sec61b, Mmp15, Cobl, Poc1b, Exosc2, Bex3, Plxnb3, Dmrta1, Alg2, Zfp365, Eif3d, Mcm6, Mthfd1l, Sf3a3, Parpbp, Trim37, Smarcb1, Ncapd3, Epb41l5, Ndufb9, Hbs1l, Iars1, Usp48,
Dhcr24, Mars1, Nt5dc2, E2f8, Tdrkh, Rabep1, Ccnb2, Galk1, Shc3, Maged1, Piezo2, Tarbp1, Ndufb8, Pstpip2, Pigq, Wdr75, Hddc2, Nol10, Ddx21, Dscc1, Bri3bp, Rpl23, Nup37, Tars1, Nup188,
Luc7l, Mcm7, Rab34, Eif4enif1, Rbm3, Kars1, Gar1, Prkaa2, Eif3b, Elp3, Stk32a, Cacybp, Col9a2, Rplp0, Agk, Hmgb2, Arhgap35, Aif1l, Nsmce4a, Dcbld1, Nova1, Rfc5, Rars2, Kbtbd8, Nono,
Ruvbl1, Hnrnpdl, Rbm8a, Inava, Ros1, Fdps, Cnot9, Lingo3, Caskin1, Lsm3, Ncam2, Mthfd2, Efs, Rnps1, Ndc1, Npm1, Ola1, Nob1, Chadl, Ankrd28, Slc7a5, Dnajc7, Hspa9, Dtnb, Cdk2ap1
